AHSA1
Homo sapiens, CM4AI KOLF21J CRISPRi Gene Perturbation Atlas, Harmonizome

Up-regulated genes (222):
LGALS2, PRDM8, RGS4, PGM5, HSPA5, CREB3L3, ANKRD33, DEFB131B, ALX1, PPP6R2, PSD, SCRT2, DNASE1L2, TMPRSS11A, CHTF8, TTC7B, NUTM2A, ZNF441, DMRT1, THOP1, UPK3A, PON1, SLC46A2, PCP2, OPTN,
WFDC5, BOLA2, TTYH1, CCDC92, HBA2, TM7SF3, P2RX6, H3-7, PITX3, AKR1B15, MCM9, PCSK9, CLEC18B, FLT1, WDR83, CCNB1, PTH1R, NXPE4, STK31, CEACAM20, SLC7A9, TRPM2, IL1B, HOMER3, KDSR,
BMP3, PDZRN4, CCDC198, HTR3B, CYP3A43, SNX10, TKFC, RALGPS2, TMPRSS6, TNS2, OPRL1, SYTL4, CRB2, WDR76, PDZD7, GPAT2, CACNG2, MRPL52, CELA3B, ZBTB24, C10orf67, BCL2A1, DPEP2NB, SMPDL3B, SPATS1,
LRRC31, ADAMTS19, C1orf232, TREML4, C5AR2, MIP, DLX3, DUSP22, AKR7A3, OR14A16, APOC4, TMEM229A, SCO2, CGB7, SHC4, RGS8, FMO1, TWIST1, DMRT3, MYH6, TREH, EIF3CL, ADGRL3, HMX3, CYP3A4,
HSPD1, KNSTRN, ERCC5, NSG2, GAD1, YIPF7, ACTL10, PTDSS2, LRFN3, INSL3, LYLDT1, SLC49A4, SKA1, WNK1, CETN3, CYP26A1, PTGIR, TTLL5, USP6NL, A2M, CPLX2, STARD6, OR10G4, TICRR, LY6G6C,
GJB3, EPCIP, SYCP2, DOK2, APOA1, CACNA1A, APOL6, WNT8B, CATSPERB, MYOT, PTCH1, DNASE1L3, PTPN21, GGN, TIGD3, TOMM20L, VCAN, KCTD10, AKR1C2, RHCG, TOR2A, EXOC7, TBX1, CAV3, GC,
NOTCH2NLB, ALDH3B1, HLA-DMB, SYNE3, RAMP3, SPHKAP, PRR36, PCDHB6, RGCC, OR56A4, GOLGA8K, LOC124906892, ACOD1, UTS2, TBX10, CFAP99, AOC1, MPV17L2, SLC25A2, SERBP1, FZR1, GFAP, PIPOX, PTH2, ZNF843,
SLC26A7, INHA, LOC122539214, PRR15L, SCARA5, SLC22A16, ACSM6, SYT5, VSIG2, POLR2F, THSD8, AGT, PRG4, HNF1B, SLC35G5, ASAP2, TTC17, PADI1, AFG3L2, CCN5, JARID2, GJA5, RAB31, TNS4, AKR1C8,
LIME1, ANKK1, RBP4, NCKAP1L, GGNBP2, ELK4, PPP1R14D, PRR20G, ESF1, PLA2G2C, ZNF717, PTGER2, SLC25A45, PAF1, CDNF, GNAT3, TUBA3D, SHCBP1L, KRT17, EXTL1, ZBTB21, LRG1
